Set: CRCGN014_HEPG2_24H:M03
Species: Homo sapiens
Database: Harmonizome dataset Carcinogenome Chemical Perturbation Carcinogenicity Signatures
Description: 1,1-dichloroethane 38.6 um perturbation at 24 h in HEPG2 (Carcinogenome)
Set type: small molecule perturbation
Association: gene-small molecule perturbation associations by differential expression of gene following small molecule perturbation
Measurement: gene expression by L1000 assay

Increased expression (20):
- RRS1 (regulator of ribosome synthesis 1)
- TIMM22 (translocase of inner mitochondrial membrane 22)
- BACE2 (beta-secretase 2)
- SYNE2 (spectrin repeat containing nuclear envelope protein 2)
- STK10 (serine/threonine kinase 10)
- EPHB2 (EPH receptor B2)
- CYCS (cytochrome c, somatic)
- ABCC5 (ATP binding cassette subfamily C member 5)
- CASP2 (caspase 2)
- P4HTM (prolyl 4-hydroxylase, transmembrane)
- UBQLN2 (ubiquilin 2)
- CARMIL1 (capping protein regulator and myosin 1 linker 1)
- GSTZ1 (glutathione S-transferase zeta 1)
- NR3C1 (nuclear receptor subfamily 3 group C member 1)
- CIAO3 (cytosolic iron-sulfur assembly component 3)
- FPGS (folylpolyglutamate synthase)
- LOC122526780 (uncharacterized LOC122526780)
- SMARCD2 (SWI/SNF related BAF chromatin remodeling complex subunit D2)
- CEMIP2 (cell migration inducing hyaluronidase 2)
- PRR15L (proline rich 15 like)

Decreased expression (12):
ST6GALNAC2, NT5DC2, TM9SF3, PKIG, UBE3C, CDKN1B, GDF15, VAT1, RAI14, FGFR4, WFDC1, RGS2
